# flufenamic acid-1420

Organism: Homo sapiens
Source: Harmonizome dataset CMAP Signatures of Differentially Expressed Genes for Small Molecules
Set type: small molecule perturbation
Association: gene-small molecule associations by differential expression of gene following small molecule perturbation
Measurement: gene expression by microarray

Increased expression (99):
ABCA1, ABL2, ACTR3B, AIM2, ARSB, BAHCC1, BAX, BCL7A, BICDL1, CA14, CAMKV, CASP2, CDHR2, CDK2AP1, CEACAM4, CHERP, CHRNB2, CITED2, COL4A2, CPED1, CTSZ, CUL5, DDX3X, DHFR, DMAC2,
DNAL4, DOCK5, DRAM1, EDAR, ELMO2, EML2, FAM86B1, FHL3, FNBP1, FST, GPX2, HACD3, HBB, HERC3, HFE, HIRA, HTRA2, IGF2BP3, INO80D, KRCC1, KRT38, LINC03124, LPAR1, LYZL6, MAFF,
MAP4K5, MCL1, MED28, MET, N4BP1, NDNF, NEU3, NPM3, NT5E, OSBPL2, PGK1, PIK3IP1, PLD2, PLIN2, PNOC, PPFIBP2, PRDM11, PRODH2, PRR14L, PSG6, PTGDS, RARB, RASAL1, RHOQ, SAP18,
SH2D2A, SH3BP2, SHFL, SLC2A5, SLC35E2A, SLC8B1, SLN, SMG5, SPN, SSX2IP, STK17B, SUGP1, SUPT7L, SYDE1, TFEB, TMED1, TRABD, UBE3A, USF2, VEGFA, YIPF1, ZC3H12A, ZKSCAN3, ZNF609

Decreased expression (99):
- TSEN2 (tRNA splicing endonuclease subunit 2)
- BCL7C (BAF chromatin remodeling complex subunit BCL7C)
- RUNX1-IT1 (RUNX1 intronic transcript 1)
- ADAM23 (ADAM metallopeptidase domain 23)
- MAGEF1 (MAGE family member F1)
- RFWD3 (ring finger and WD repeat domain 3)
- FZD2 (frizzled class receptor 2)
- POMT1 (protein O-mannosyltransferase 1)
- PELI2 (pellino E3 ubiquitin protein ligase family member 2)
- DUSP5 (dual specificity phosphatase 5)
- CD2AP (CD2 associated protein)
- PMM1 (phosphomannomutase 1)
- SSNA1 (SS nuclear autoantigen 1)
- PHACTR4 (phosphatase and actin regulator 4)
- FBXO5 (F-box protein 5)
- CTSL (cathepsin L)
- MRPL33 (mitochondrial ribosomal protein L33)
- STXBP3 (syntaxin binding protein 3)
- CLPB (ClpB family mitochondrial disaggregase)
- RNF125 (ring finger protein 125)
- MYL12B (myosin light chain 12B)
- DHX38 (DEAH-box helicase 38)
- PRR11 (proline rich 11)
- MAP3K11 (mitogen-activated protein kinase kinase kinase 11)
- MAGOHB (mago homolog B, exon junction complex subunit)
- HAAO (3-hydroxyanthranilate 3,4-dioxygenase)
- FCGR2A (Fc gamma receptor IIa)
- TBL1XR1 (TBL1X/Y related 1)
- CMTR1 (cap methyltransferase 1)
- SLC10A1 (solute carrier family 10 member 1)
- VPS54 (VPS54 subunit of GARP complex)
- BAP1 (BRCA1 associated deubiquitinase 1)
- DAPP1 (dual adaptor of phosphotyrosine and 3-phosphoinositides 1)
- HAUS2 (HAUS augmin like complex subunit 2)
- CASZ1 (castor zinc finger 1)
- ZNF669 (zinc finger protein 669)
- DIXDC1 (DIX domain containing 1)
- ZNF268 (zinc finger protein 268)
- COG7 (component of oligomeric golgi complex 7)
- DENND4A (DENN domain containing 4A)
- RPUSD2 (RNA pseudouridine synthase domain containing 2)
- ASCC1 (activating signal cointegrator 1 complex subunit 1)
- CRY1 (cryptochrome circadian regulator 1)
- DMXL1 (Dmx like 1)
- PRRG4 (proline rich and Gla domain 4)
- GUSBP3 (GUSB pseudogene 3)
- DLST (dihydrolipoamide S-succinyltransferase)
- ZNF611 (zinc finger protein 611)
- INPP5E (inositol polyphosphate-5-phosphatase E)
- XRCC2 (X-ray repair cross complementing 2)
- MAST3 (microtubule associated serine/threonine kinase 3)
- PLGRKT (plasminogen receptor with a C-terminal lysine)
- MPHOSPH8 (M-phase phosphoprotein 8)
- OR7E156P (olfactory receptor family 7 subfamily E member 156 pseudogene)
- PPIEL (peptidylprolyl isomerase E like (pseudogene))
- NT5DC3 (5'-nucleotidase domain containing 3)
- GATC (glutamyl-tRNA amidotransferase subunit C)
- GPN3 (GPN-loop GTPase 3)
- MT1HL1 (metallothionein 1H like 1)
- PPM1G (protein phosphatase, Mg2+/Mn2+ dependent 1G)
- MGAM (maltase-glucoamylase)
- MXRA8 (matrix remodeling associated 8)
- H1-10 (H1.10 linker histone)
- ANXA6 (annexin A6)
- ATXN2 (ataxin 2)
- XAF1 (XIAP associated factor 1)
- PLCD1 (phospholipase C delta 1)
- C12orf43 (chromosome 12 open reading frame 43)
- ZNF652 (zinc finger protein 652)
- ZBED1 (zinc finger BED-type containing 1)
- NACA4P (NACA family member 4, pseudogene)
- SMAD7 (SMAD family member 7)
- AAAS (aladin WD repeat nucleoporin)
- NRBP1 (nuclear receptor binding protein 1)
- FBXW12 (F-box and WD repeat domain containing 12)
- GCHFR (GTP cyclohydrolase I feedback regulator)
- KIF20B (kinesin family member 20B)
- DPYD (dihydropyrimidine dehydrogenase)
- CYTH2 (cytohesin 2)
- ZNF160 (zinc finger protein 160)
- POTEKP (POTE ankyrin domain family member K, pseudogene)
- ASNSD1 (asparagine synthetase domain containing 1)
- RECQL4 (RecQ like helicase 4)
- DIP2A (DIP2 acetate--CoA ligase A)
- ERF (ETS2 repressor factor)
- ACADM (acyl-CoA dehydrogenase medium chain)
- TM7SF3 (transmembrane 7 superfamily member 3)
- ATP8B1 (ATPase phospholipid transporting 8B1)
- ZNF264 (zinc finger protein 264)
- GTF2F2 (general transcription factor IIF subunit 2)
- SPECC1L (sperm antigen with calponin homology and coiled-coil domains 1 like)
- ZEB2 (zinc finger E-box binding homeobox 2)
- CPOX (coproporphyrinogen oxidase)
- GTF2H3 (general transcription factor IIH subunit 3)
- NABP2 (nucleic acid binding protein 2)
- ZNF426 (zinc finger protein 426)
- GINS4 (GINS complex subunit 4)
- TRMT2B (tRNA methyltransferase 2B)
- NR1H2 (nuclear receptor subfamily 1 group H member 2)
